BRD-K87909389_alvocidib_MCF10A_3_h_1.11_um
Homo sapiens, Harmonizome dataset LINCS L1000 CMAP Signatures of Differentially Expressed Genes for Small Molecules

Set type: small molecule perturbation
Association: gene-small molecule associations by differential expression of gene following small molecule perturbation
Measurement: gene expression by L1000 assay

Increased expression (55):
- TNNC1 (troponin C1, slow skeletal and cardiac type)
- TSPAN13 (tetraspanin 13)
- CFD (complement factor D)
- PLS3 (plastin 3)
- PPFIBP1 (PPFIB scaffold protein 1)
- ROBO1 (roundabout guidance receptor 1)
- BBX (BBX high mobility group box domain containing)
- TMEM45A (transmembrane protein 45A)
- CRELD2 (CRELD disulfide isomerase 2)
- BGN (biglycan)
- FABP4 (fatty acid binding protein 4)
- SLC26A2 (solute carrier family 26 member 2)
- RSU1 (Ras suppressor protein 1)
- ADD3 (adducin 3)
- PYCARD (PYD and CARD domain containing)
- LAGE3 (L antigen family member 3)
- LTBP3 (latent transforming growth factor beta binding protein 3)
- CHI3L2 (chitinase 3 like 2)
- COMP (cartilage oligomeric matrix protein)
- RAP2A (RAP2A, member of RAS oncogene family)
- WIF1 (Wnt inhibitory factor 1)
- CLEC11A (C-type lectin domain containing 11A)
- VWF (von Willebrand factor)
- AGR2 (anterior gradient 2, protein disulphide isomerase family member)
- COL11A1 (collagen type XI alpha 1 chain)
- COQ8A (coenzyme Q8A)
- FLT1 (fms related receptor tyrosine kinase 1)
- ME1 (malic enzyme 1)
- KIF5C (kinesin family member 5C)
- ZNF423 (zinc finger protein 423)
- LTBP1 (latent transforming growth factor beta binding protein 1)
- WASHC3 (WASH complex subunit 3)
- PODXL (podocalyxin like)
- GJA1 (gap junction protein alpha 1)
- CD36 (CD36 molecule (CD36 blood group))
- SEL1L3 (SEL1L family member 3)
- PECAM1 (platelet and endothelial cell adhesion molecule 1)
- GPM6A (glycoprotein M6A)
- FKBP1B (FKBP prolyl isomerase 1B)
- MAGEA3 (MAGE family member A3)
- PAPSS1 (3'-phosphoadenosine 5'-phosphosulfate synthase 1)
- NPDC1 (neural proliferation, differentiation and control 1)
- BEX1 (brain expressed X-linked 1)
- NRCAM (neuronal cell adhesion molecule)
- PDIA4 (protein disulfide isomerase family A member 4)
- TSPAN7 (tetraspanin 7)
- SPINK2 (serine peptidase inhibitor Kazal type 2)
- COL10A1 (collagen type X alpha 1 chain)
- ADGRL4 (adhesion G protein-coupled receptor L4)
- NTS (neurotensin)
- LRRC15 (leucine rich repeat containing 15)
- DNAJC12 (DnaJ heat shock protein family (Hsp40) member C12)
- 1060P11.3
- SYT1 (synaptotagmin 1)
- PCSK6 (proprotein convertase subtilisin/kexin type 6)

Decreased expression (122):
ABL1, ADRB2, ALB, ALDH1A3, ANXA3, APOE, ARID4B, ATF3, AURKA, BAG5, BBOX1, CCN1, CCN2, CCNA2, CCNF, CDC25A, CDC42EP4, CDCA4, CDK5R1, CDKN1B, CEBPB, CITED2, CXCL14, CYP1B1, DCLRE1C,
DCN, DDIT4, DEFB1, DUSP4, DUSP5, DUSP6, EED, EGR1, EGR2, EIF5, ENC1, ETV5, F3, FASTKD5, FGL2, FOSL1, FOXO3, GADD45A, GDF15, GEM, GNAS, HBEGF, HES1, HNMT, HOXA5,
IER2, IER3, IER5, IFI16, IFI27, KCTD12, KLF4, KLF6, KRT14, KRT23, KRT6B, KYNU, LGALS1, MAFF, MAPK6, MCL1, MED17, MGLL, MT1G, MT1H, MT1X, MT2A, MYC, NET1, NFIL3,
NFKBIA, NIBAN1, NOTCH2NLA, NR4A2, NRIP1, PDZK1IP1, PFKFB3, PHLDA1, PHLDA2, PLK2, PNMA1, POLR1C, PTGER4, RBM15, RGS2, RND3, RNF19B, RPP38, S100A2, SATB2, SERPINA1, SERPINE1, SFRP1, SGK1, SLC19A2,
SMAD7, SMURF2, SOX9, SPRY2, TACSTD2, TBP, TGIF1, TIPARP, TLE1, TLK2, TMEM176B, TSC22D2, TUBA4A, TUFT1, USP1, USP6NL, WEE1, WIPF2, ZCCHC2, ZFP36L1, ZFP36L2, ZNF217
